# UBE2C

Organism: Homo sapiens
Source: CM4AI KOLF21J CRISPRi Gene Perturbation Atlas, Harmonizome

Up-regulated genes (296):
ABCA12, ABLIM1, ACSBG2, AKAP14, ALOX12B, ALX1, ANKRD55, AOC3, AP2S1, ARSI, ARSL, ASPA, ASPN, ATP2A3, AVPI1, BAIAP3, BARHL1, BLOC1S1, BLOC1S6, BRINP2, C11orf16, C1orf53, C20orf144, C3orf18, C3orf49,
C4orf50, C4orf51, CA1, CAPN10, CBFA2T3, CCDC152, CCDC178, CCDC86, CCKBR, CCR10, CD36, CD8B, CEBPZOS, CFAP126, CFAP210, CHRNA9, CHRNG, CHST5, CIMIP5, CIMIP6, CLDN16, CLEC19A, CLEC2L, CMPK2, COL26A1,
COMTD1, COX7A1, COX7A2, CPLX2, CPNE5, CPZ, CSGALNACT1, CSPG4, CTRL, CXCL1, CXCL3, DCDC2B, DDX23, DLAT, DNAH10, DNAH12, DNAJC22, DNAJC28, DPYSL5, DRD4, EFCAB8, EFHB, EIF4B, ELF4, ENPEP,
EOLA1, EPHA5, ETV7, EXOC8, F13A1, FAM234A, FAM89A, FBXO15, FBXO31, FCRLB, FER1L6, FERMT3, FN3K, FOLR1, FRMD8, GALR3, GHRL, GLRA3, GNA13, GPC6, GPR162, GPR18, GPR78, GPRC5A, GTF2IRD2B,
H2AC21, H2BC1, HCN3, HCST, HGS, HJV, HNF4G, HPS1, HSF2BP, IFRD2, IGSF10, IGSF6, IKZF5, IL11RA, IL12RB1, IL6R, ING2, INHA, INKA1, INO80, INSYN1, ISG20L2, ITGA11, JUP, KBTBD6,
KCNA2, KDM1B, KISS1R, KLHL32, KRT19, LAMA3, LAMC1, LASP1NB, LCP1, LEP, LHX5, LMO1, LOC114841035, LOC124902694, LRP3, LRRC61, LRRC74A, LRRN2, LRRTM2, MAP10, MB21D2, MECOM, MEIG1, MEOX2, METTL18,
MIEN1, MINAR1, MMP3, MRPL18, MT1G, MT1M, MYL3, MYRF, NANP, NAT1, NGF, NKX6-3, NLGN4X, NMT1, NPB, NPIPA2, NR1D1, NRG4, NSUN7, NUDT4B, NUP35, NUTM2E, OR2A5, OTX1, OTX2,
OVGP1, PAX2, PCDHA11, PCDHGA5, PCDHGA7, PCDHGA9, PDE2A, PEX10, PHYHIPL, PIGO, PITPNM3, PLCL2, PLEKHN1, PLGLB2, PLK3, POLE4, POPDC1, POU2AF1, PPIE, PPIL1, PPIP5K2, PPL, PPP2R3B, PRDM7, PROCA1,
PRR22, PTGER1, PTPN1, PVRIG, PXDNL, PYGO1, RAG1, RAP1GAP, RAPGEF3, RASSF5, RBMS2, RBPJ, RCBTB2, RCC1L, REEP1, RERGL, RGS11, RGS14, RHPN1, RIPK4, RND1, RPL35, RPL35A, RPL36, RPL37A,
RPS14, RPS29, RPSA2, RRH, RTN4RL1, RYK, S100A14, SCARF2, SCML1, SEL1L2, SERPINE3, SETDB2, SH3BGRL3, SHQ1, SIDT1, SLC18B1, SLC22A15, SLC22A5, SLC25A53, SLC39A4, SLC4A2, SLC5A8, SLC6A3, SLC6A4, SNCA,
SNX20, SPAM1, SPARCL1, SPINK1, SPRYD3, SSUH2, STAB2, STPG2, STYK1, TEX2, TEX38, TEX52, TFPI, TGFA, TMED6, TMEFF1, TMEM196, TMEM278, TNC, TNFRSF4, TSGA10IP, TSSK1B, TTLL13, TTR, TUBGCP2,
UBR2, UBXN10, UGP2, USP27X, VASN, VSTM2L, WAS, WDR87, WNT16, WNT5A, WNT5B, YIPF3, YY2, ZEB1, ZFHX2, ZNF521, ZNF570, ZNF574, ZNF575, ZSCAN1, ZSCAN22
